# GOPC

Organism: Homo sapiens
Source: CM4AI KOLF21J CRISPRi Gene Perturbation Atlas, Harmonizome

Up-regulated genes (257):
ABCA8, ACVRL1, ADAT2, ADGRE3, AKAP3, ALDH3A1, ALG10B, ANGPTL5, ANKRD33B, ANKRD61, AOC1, AP5S1, APOBEC4, AQP1, ASIC3, AZGP1, BAD, BBS4, BEAN1, BHLHA9, BRINP2, BSX, BTK, C16orf82, C1orf116,
C1orf210, C1QTNF1, C1QTNF9, C6orf118, C8orf82, C8orf89, C9orf50, CABP5, CAP2, CARD6, CBX4, CCR4, CD6, CDCP2, CELA3B, CES4A, CETP, CFAP276, CHRDL2, COXFA4L2, CSF3, CSMD3, CSNK2A3, CTAGE4, CXCR6,
DAO, DAPK1, DAPL1, DDX4, DEPP1, DLG1, DMBX1, DMRTA2, DNAJB6, DNMT3L, DUOX2, DYNLT2, DYNLT2B, EFCAB12, EFCAB3, EGFLAM, EIF2AK4, EN1, ERP29, FBN1, FBXO21, FCGR2A, FGF21, FLRT3, FOXC1,
FOXL1, FRMD7, FZD1, GAB3, GATA4, GATAD2A, GDF15, GFI1B, GH2, GHRH, GIPC3, GJC2, GPHA2, GPR12, GPX8, GRP, GYS2, H1-6, H2BC3, H2BW1, HEXB, HMX1, HNF1B, HNF4A, HP1BP3,
HSPB6, HTR6, INHBC, INSIG1, IRAG2, ISLR2, JAGN1, KASH5, KCNJ4, KIAA1755, KL, KLF4, KLHL36, LBX2, LCAT, LHX1, LILRB3, LIPC, LMOD3, LMX1A, LOC124901449, LRRC46, LRRIQ4, LTB, LY6L,
MAGEA3, MAGED2, MAP9, MAPK11, MB, MGST1, MMP10, MMP12, MMP20, MOGAT3, MOS, MRPS18B, MTRES1, NAA11, NAA38, NECTIN1, NEFH, NEURL2, NFIA, NKX6-2, NLRP3, NOTCH2NLB, NOTCH2NLR, NPBWR1, NPPA,
NPPC, NRROS, OCM, OR52N4, OR5B2, OTP, OXGR1, OXT, PAQR6, PCDHA2, PCDHAC2, PDC, PGR, PLB1, POLD3, POLR2H, POU3F3, PPARG, PQBP1, PRKD2, PRPH, PSMB6, PTGDR2, PTGER1, PTH,
PXT1, RABGAP1L, RAD9B, RBBP8NL, RBMXL1, RBP4, RFPL1, RGCC, RHOT2, RNF17, RPA3, RPS18, RSPH10B2, S100B, SAP18, SAPCD1, SAR1A, SELP, SERPINI2, SHMT2, SHOX2, SHPK, SIGLEC6, SIM2, SKOR1,
SLC23A1, SLC25A34, SLC38A3, SLC6A13, SLC6A18, SLC6A2, SLC6A7, SLC7A6, SOST, SPATA31H1, SPDYE6, SPMIP8, SPRR1B, SRL, SRSF11, SSTR1, SULT6B1, SUMO2, SVBP, TAS2R3, TBCK, TEKTIP1, TESK2, TEX101, TEX12,
THBD, TIMCC, TMEM212, TMEM89, TMPRSS11E, TMPRSS13, TMPRSS2, TNFRSF19, TNNT1, TPTE, TRIM50, TRMT1, TSSK4, TTC32, TUBB8, TYR, TYRO3, UBALD2, UBQLN3, UCN, USH1G, USPL1, UTS2R, VAV2, VGF,
WDR64, WNT11, YWHAQ, ZBTB16, ZFP57, ZNF668, ZNF730
